MGS155 C2c12 myotube starvation or atrophy v untreated PMID 15608089
Homo sapiens, Enrichr library SysMyo Muscle Gene Sets

Study: PMID:15608089
Set type: genes differentially expressed in disease samples or models against controls
Resource: http://sys-myo.rhcloud.com/

Up-regulated or higher (70):
- PSAT1 (phosphoserine aminotransferase 1)
- ATF3 (activating transcription factor 3)
- PPARGC1B (PPARG coactivator 1 beta)
- IFI203
- CCL8 (C-C motif chemokine ligand 8)
- HNRNPA1 (heterogeneous nuclear ribonucleoprotein A1)
- ALDH18A1 (aldehyde dehydrogenase 18 family member A1)
- PHGDH (phosphoglycerate dehydrogenase)
- PYCR1 (pyrroline-5-carboxylate reductase 1)
- CRELD1 (CRELD disulfide isomerase 1)
- PMP22 (peripheral myelin protein 22)
- RHBDD1 (rhomboid domain containing 1)
- SLC1A4 (solute carrier family 1 member 4)
- EPHX1 (epoxide hydrolase 1)
- SLC7A5 (solute carrier family 7 member 5)
- CAR6
- GPT2 (glutamic--pyruvic transaminase 2)
- HSPA9 (heat shock protein family A (Hsp70) member 9)
- CHAC1 (ChaC glutathione specific gamma-glutamylcyclotransferase 1)
- AGAP1 (ArfGAP with GTPase domain, ankyrin repeat and PH domain 1)
- SLC6A9 (solute carrier family 6 member 9)
- FGF21 (fibroblast growth factor 21)
- ID3 (inhibitor of DNA binding 3)
- SLC25A33 (solute carrier family 25 member 33)
- CTH (cystathionine gamma-lyase)
- IARS1 (isoleucyl-tRNA synthetase 1)
- GHITM (growth hormone inducible transmembrane protein)
- PVALB (parvalbumin)
- ATF5 (activating transcription factor 5)
- DDX21 (DExD-box helicase 21)
- STEAP1 (STEAP family member 1)
- MYH8 (myosin heavy chain 8)
- EIF4EBP1 (eukaryotic translation initiation factor 4E binding protein 1)
- HSPE1 (heat shock protein family E (Hsp10) member 1)
- ANKRD2 (ankyrin repeat domain 2)
- ASNS (asparagine synthetase (glutamine-hydrolyzing))
- STBD1 (starch binding domain 1)
- OXNAD1 (oxidoreductase NAD binding domain containing 1)
- MYC (MYC proto-oncogene, bHLH transcription factor)
- SHMT2 (serine hydroxymethyltransferase 2)
- TM6SF1 (transmembrane 6 superfamily member 1)
- MTHFD2 (methylenetetrahydrofolate dehydrogenase (NADP+ dependent) 2, methenyltetrahydrofolate cyclohydrolase)
- EMB (embigin)
- DDIT3 (DNA damage inducible transcript 3)
- PSPH (phosphoserine phosphatase)
- SAT1 (spermidine/spermine N1-acetyltransferase 1)
- CCND2 (cyclin D2)
- GDF15 (growth differentiation factor 15)
- VLDLR (very low density lipoprotein receptor)
- GTPBP2 (GTP binding protein 2)
- SERPINF1 (serpin family F member 1)
- NF2SRM
- ATF4 (activating transcription factor 4)
- ILK (integrin linked kinase)
- UGT1A6A
- GFER (growth factor, augmenter of liver regeneration)
- CYB5R1 (cytochrome b5 reductase 1)
- DERL1 (derlin 1)
- EPRS1 (glutamyl-prolyl-tRNA synthetase 1)
- MAT2A (methionine adenosyltransferase 2A)
- NARS1 (asparaginyl-tRNA synthetase 1)
- ERO1A (endoplasmic reticulum oxidoreductase 1 alpha)
- VASH2 (vasohibin 2)
- PCK2 (phosphoenolpyruvate carboxykinase 2, mitochondrial)
- RNASET2B
- RCC2 (regulator of chromosome condensation 2)
- SIRPA (signal regulatory protein alpha)
- RNASET2A
- DCN (decorin)
- EXTL1 (exostosin like glycosyltransferase 1)
